Organism: Homo sapiens
Source: Harmonizome dataset Tahoe Therapeutics Tahoe 100M Perturbation Atlas
Set type: drug perturbation
Association: gene-drug perturbation associations by differential expression of gene following drug perturbation
Measurement: gene expression by RNA-seq

Increased expression (100):
- CD44 (CD44 molecule (IN blood group))
- SOD2 (superoxide dismutase 2)
- GRB10 (growth factor receptor bound protein 10)
- SIPA1L1 (signal induced proliferation associated 1 like 1)
- CD55 (CD55 molecule (Cromer blood group))
- SMAD3 (SMAD family member 3)
- PDE4D (phosphodiesterase 4D)
- EFNA5 (ephrin A5)
- NAV2 (neuron navigator 2)
- RAD51B (RAD51 paralog B)
- IMMP2L (inner mitochondrial membrane peptidase subunit 2)
- ANKRD28 (ankyrin repeat domain 28)
- EHBP1 (EH domain binding protein 1)
- HSP90B1 (heat shock protein 90 beta family member 1)
- GFPT2 (glutamine--fructose-6-phosphate transaminase 2)
- EXOC6B (exocyst complex component 6B)
- RUNX1 (RUNX family transcription factor 1)
- HIVEP2 (HIVEP zinc finger 2)
- PITPNC1 (phosphatidylinositol transfer protein cytoplasmic 1)
- ELL2 (elongation factor for RNA polymerase II 2)
- NEDD4L (NEDD4 like E3 ubiquitin protein ligase)
- NCOA7 (nuclear receptor coactivator 7)
- TRIO (trio Rho guanine nucleotide exchange factor)
- PLOD2 (procollagen-lysine,2-oxoglutarate 5-dioxygenase 2)
- FAM107B (family with sequence similarity 107 member B)
- MAGI2 (membrane associated guanylate kinase, WW and PDZ domain containing 2)
- GBE1 (1,4-alpha-glucan branching enzyme 1)
- NHS (NHS actin remodeling regulator)
- LPP (LIM domain containing preferred translocation partner in lipoma)
- ITGA2 (integrin subunit alpha 2)
- DSCAM (DS cell adhesion molecule)
- PARP14 (poly(ADP-ribose) polymerase family member 14)
- BACE2 (beta-secretase 2)
- NFATC2 (nuclear factor of activated T cells 2)
- TAS2R14 (taste 2 receptor member 14)
- FAM20C (FAM20C golgi associated secretory pathway kinase)
- MAML2 (mastermind like transcriptional coactivator 2)
- LRMDA (leucine rich melanocyte differentiation associated)
- MYO10 (myosin X)
- ABL2 (ABL proto-oncogene 2, non-receptor tyrosine kinase)
- KYNU (kynureninase)
- ZNF638 (zinc finger protein 638)
- ABTB2 (ankyrin repeat and BTB domain containing 2)
- HMGA2 (high mobility group AT-hook 2)
- MEIS1 (Meis homeobox 1)
- ZEB1 (zinc finger E-box binding homeobox 1)
- TBC1D5 (TBC1 domain family member 5)
- FNDC3B (fibronectin type III domain containing 3B)
- WDPCP (WD repeat containing planar cell polarity effector)
- SYAP1 (synapse associated protein 1)
- MBNL1 (muscleblind like splicing regulator 1)
- USP34 (ubiquitin specific peptidase 34)
- KANSL1 (KAT8 regulatory NSL complex subunit 1)
- TMTC2 (transmembrane O-mannosyltransferase targeting cadherins 2)
- EXOC4 (exocyst complex component 4)
- ITPR2 (inositol 1,4,5-trisphosphate receptor type 2)
- ZSWIM6 (zinc finger SWIM-type containing 6)
- PPFIBP1 (PPFIB scaffold protein 1)
- PTPRM (protein tyrosine phosphatase receptor type M)
- FBXL13 (F-box and leucine rich repeat protein 13)
- AKAP13 (A-kinase anchoring protein 13)
- ALCAM (activated leukocyte cell adhesion molecule)
- EXT1 (exostosin glycosyltransferase 1)
- PRELID2 (PRELI domain containing 2)
- WWTR1 (WW domain containing transcription regulator 1)
- ATXN1 (ataxin 1)
- VPS13C (vacuolar protein sorting 13 homolog C)
- TFPI (tissue factor pathway inhibitor)
- ANGPTL4 (angiopoietin like 4)
- SRGAP1 (SLIT-ROBO Rho GTPase activating protein 1)
- SMYD3 (SET and MYND domain containing 3)
- SOS1 (SOS Ras/Rac guanine nucleotide exchange factor 1)
- CTNND1 (catenin delta 1)
- CCSER1 (coiled-coil serine rich protein 1)
- DDX60L (DExD/H-box 60 like)
- ETV6 (ETS variant transcription factor 6)
- LOXL2 (lysyl oxidase like 2)
- GPRC5A (G protein-coupled receptor class C group 5 member A)
- SP100 (SP100 nuclear body protein)
- TGM2 (transglutaminase 2)
- OFD1 (OFD1 centriole and centriolar satellite protein)
- FHL2 (four and a half LIM domains 2)
- INTS6 (integrator complex subunit 6)
- SEMA4B (semaphorin 4B)
- DOCK4 (dedicator of cytokinesis 4)
- EGFR (epidermal growth factor receptor)
- MX2 (MX dynamin like GTPase 2)
- SERPINB9 (serpin family B member 9)
- OSMR (oncostatin M receptor)
- GALNT1 (polypeptide N-acetylgalactosaminyltransferase 1)
- ADAMTS14 (ADAM metallopeptidase with thrombospondin type 1 motif 14)
- ANXA2 (annexin A2)
- MYO9A (myosin IXA)
- NAMPT (nicotinamide phosphoribosyltransferase)
- CAPRIN2 (caprin family member 2)
- LHFPL2 (LHFPL tetraspan subfamily member 2)
- SIK3 (SIK family kinase 3)
- TEAD1 (TEA domain transcription factor 1)
- DPYSL3 (dihydropyrimidinase like 3)
- CCNY (cyclin Y)

Decreased expression (100):
TMSB10, FN1, GAPDH, AKAP12, VIM, FTL, IGFBP3, SCD, CXCL8, PTMA, TIMP1, SERPINE1, TFPI2, RPLP1, GOLGA4, RPS6, ENO2, P4HB, RPS19, VEGFA, RPL35A, RPS21, RPL36, POTEF, CYP1B1,
MTSS1, HMGA1, FTH1, PTPN12, RPLP2, RPS29, GLCCI1, ZFP36L1, PDIA3, MAP1LC3B, RPL34, BASP1, TMEM165, RPL23, ANKRD12, LOX, NRP1, SOX4, RPS23, S100A9, IL1B, PRRC2C, TPT1, MRPS6, S100A6,
LOC112694756, CLMP, RPS13, EGR1, RPL19, B2M, RPS27, BTG1, SERPINE2, PDGFA, MT2A, RALA, SNX9, PLIN2, MAP1B, HMGCS1, ZMYND8, TIMP3, RAB1A, RPL31, PKM, RPS11, DDIT3, CYP51A1, SEMA3A,
LGALS1, ENO1, KTN1, HSP90AA1, ATF4, RABGEF1, TMSB4X, ARPC2, AHNAK, RPL32, INSIG1, RPS25, RPL28, HLA-B, GOLGB1, RPL38, CALR, COX4I1, POLD4, PNRC1, LMAN1, RPL17-C18orf32, RPL37, C1R, PRRX1

Set: Saquinavir_NCI-H1792
Saquinavir perturbation in NCI-H1792 cell line (Tahoe Therapeutics)
